LJP007 HA1E 24H-dinaciclib-0.12
Homo sapiens, Enrichr library LINCS L1000 Chem Pert

Set type: genes differentially expressed after treatment with a drug or compound
Resource: https://clue.io/

Up-regulated or higher (143):
- ABCA1 (ATP binding cassette subfamily A member 1)
- ADAMTS1 (ADAM metallopeptidase with thrombospondin type 1 motif 1)
- ADH1B (alcohol dehydrogenase 1B (class I), beta polypeptide)
- ALDH5A1 (aldehyde dehydrogenase 5 family member A1)
- ANKRD36B (ankyrin repeat domain 36B)
- AOC3 (amine oxidase copper containing 3)
- APOBEC3G (apolipoprotein B mRNA editing enzyme catalytic subunit 3G)
- ATP6V1A (ATPase H+ transporting V1 subunit A)
- BCAP31 (B cell receptor associated protein 31)
- BEX1 (brain expressed X-linked 1)
- BEX3 (brain expressed X-linked 3)
- BSG (basigin (Ok blood group))
- C1QA (complement C1q A chain)
- C2 (complement C2)
- C2CD2L (C2CD2 like)
- CA12 (carbonic anhydrase 12)
- CCL8 (C-C motif chemokine ligand 8)
- CFD (complement factor D)
- CFI (complement factor I)
- CHI3L1 (chitinase 3 like 1)
- CHRDL1 (chordin like 1)
- CLEC2B (C-type lectin domain family 2 member B)
- CLU (clusterin)
- COL1A1 (collagen type I alpha 1 chain)
- COL3A1 (collagen type III alpha 1 chain)
- COL4A5 (collagen type IV alpha 5 chain)
- COL4A6 (collagen type IV alpha 6 chain)
- COL6A1 (collagen type VI alpha 1 chain)
- COL6A3 (collagen type VI alpha 3 chain)
- COLEC12 (collectin subfamily member 12)
- COXFA4L2 (cytochrome c oxidase hypoxia associated subunit FA4L2)
- CPD (carboxypeptidase D)
- CPVL (carboxypeptidase vitellogenic like)
- CREG1 (cellular repressor of E1A stimulated genes 1)
- CRTAP (cartilage associated protein)
- CSTA (cystatin A)
- CTSC (cathepsin C)
- CTSZ (cathepsin Z)
- CXCL10 (C-X-C motif chemokine ligand 10)
- CXCL9 (C-X-C motif chemokine ligand 9)
- CYBA (cytochrome b-245 alpha chain)
- CYP2B7P (cytochrome P450 family 2 subfamily B member 7, pseudogene)
- DDOST (dolichyl-diphosphooligosaccharide--protein glycosyltransferase non-catalytic subunit)
- DHRS3 (dehydrogenase/reductase 3)
- DMTF1 (cyclin D binding myb like transcription factor 1)
- DPY19L1 (dpy-19 like C-mannosyltransferase 1)
- DSE (dermatan sulfate epimerase)
- DUSP1 (dual specificity phosphatase 1)
- EEF1A2 (eukaryotic translation elongation factor 1 alpha 2)
- EGFL6 (EGF like domain multiple 6)
- EGR1 (early growth response 1)
- EHBP1 (EH domain binding protein 1)
- EIF5A (eukaryotic translation initiation factor 5A)
- ENO2 (enolase 2)
- ENPEP (glutamyl aminopeptidase)
- ERO1A (endoplasmic reticulum oxidoreductase 1 alpha)
- FAM3C (FAM3 metabolism regulating signaling molecule C)
- FBLN1 (fibulin 1)
- FCER1G (Fc epsilon receptor Ig)
- FGFR3 (fibroblast growth factor receptor 3)
- FMO2 (flavin containing dimethylaniline monoxygenase 2)
- FOS (Fos proto-oncogene, AP-1 transcription factor subunit)
- FOSB (FosB proto-oncogene, AP-1 transcription factor subunit)
- FOXF1 (forkhead box F1)
- GHR (growth hormone receptor)
- GPM6A (glycoprotein M6A)
- GPNMB (glycoprotein nmb)
- GSAP (gamma-secretase activating protein)
- GUSBP3 (GUSB pseudogene 3)
- GYG2 (glycogenin 2)
- H1-2 (H1.2 linker histone, cluster member)
- H4C8 (H4 clustered histone 8)
- HACD2 (3-hydroxyacyl-CoA dehydratase 2)
- HCAR3 (hydroxycarboxylic acid receptor 3)
- HGF (hepatocyte growth factor)
- HIP1 (huntingtin interacting protein 1)
- HLA-DQA1 (major histocompatibility complex, class II, DQ alpha 1)
- HP (haptoglobin)
- IER3 (immediate early response 3)
- IFITM1 (interferon induced transmembrane protein 1)
- IFITM2 (interferon induced transmembrane protein 2)
- ITPR1 (inositol 1,4,5-trisphosphate receptor type 1)
- KCNJ2 (potassium inwardly rectifying channel subfamily J member 2)
- LAMP3 (lysosome associated membrane protein 3)
- LDOC1 (LDOC1 regulator of NFKB signaling)
- LEF1 (lymphoid enhancer binding factor 1)
- LOC100170939
- LTBP1 (latent transforming growth factor beta binding protein 1)
- LY6E (lymphocyte antigen 6 family member E)
- MAN2B1 (mannosidase alpha class 2B member 1)
- MAOA (monoamine oxidase A)
- MDM2 (MDM2 proto-oncogene)
- MEIS1 (Meis homeobox 1)
- METRN (meteorin, glial cell differentiation regulator)
- MMP9 (matrix metallopeptidase 9)
- MOXD1 (monooxygenase DBH like 1)
- MSX1 (msh homeobox 1)
- NR4A2 (nuclear receptor subfamily 4 group A member 2)
- NRP1 (neuropilin 1)
- NTS (neurotensin)
- PFKM (phosphofructokinase, muscle)
- PIR (pirin)
- PLD3 (phospholipase D family member 3)
- PLS3 (plastin 3)
- PRKAR2B (protein kinase cAMP-dependent type II regulatory subunit beta)
- PRR7 (proline rich 7, synaptic)
- PSMB9 (proteasome 20S subunit beta 9)
- PTGDS (prostaglandin D2 synthase)
- PTPRC (protein tyrosine phosphatase receptor type C)
- RARRES2 (retinoic acid receptor responder 2)
- RASGRP1 (RAS guanyl releasing protein 1)
- RBP1 (retinol binding protein 1)
- RCN2 (reticulocalbin 2)
- RGS1 (regulator of G protein signaling 1)
- RGS4 (regulator of G protein signaling 4)
- RGS5 (regulator of G protein signaling 5)
- RSAD2 (radical S-adenosyl methionine domain containing 2)
- SCARB2 (scavenger receptor class B member 2)
- SCD5 (stearoyl-CoA desaturase 5)
- SEL1L3 (SEL1L family member 3)
- SELENOP (selenoprotein P)
- SERPINF1 (serpin family F member 1)
- SERPING1 (serpin family G member 1)
- SHC1 (SHC adaptor protein 1)
- SLC6A8 (solute carrier family 6 member 8)
- SMA4
- SNX10 (sorting nexin 10)
- SOD2 (superoxide dismutase 2)
- SOX17 (SRY-box transcription factor 17)
- STC1 (stanniocalcin 1)
- SYT1 (synaptotagmin 1)
- TDO2 (tryptophan 2,3-dioxygenase)
- TFPI (tissue factor pathway inhibitor)
- TMBIM6 (transmembrane BAX inhibitor motif containing 6)
- TMEM158 (transmembrane protein 158)
- TRBC1 (T cell receptor beta constant 1)
- TTC3 (tetratricopeptide repeat domain 3)
- TYROBP (transmembrane immune signaling adaptor TYROBP)
- WWP1 (WW domain containing E3 ubiquitin protein ligase 1)
- XAF1 (XIAP associated factor 1)
- YME1L1 (YME1 like 1 ATPase)
- ZBTB38 (zinc finger and BTB domain containing 38)
- ZNF264 (zinc finger protein 264)

Down-regulated or lower (90):
KRT6B, MGP, PUF60, FABP7, PEG10, CAPN6, GPSM2, LDLR, FHL2, VAPA, PARP2, SPOCK1, ZFP36L2, HMGCS1, CDC42EP3, UBAP2, ADGRG2, COMP, CCNE2, TUBB3, TIMM9, PLK1, CCNA2, CDC20, CSGALNACT1,
PLSCR3, TFAP2B, RFC3, HSPA8, TUBB4B, CANT1, NFIB, PDE4B, KLK6, KLK11, GABRP, IDI1, CD52, TUBA4A, PNP, RNPS1, INSIG1, NXN, PACSIN2, H2AX, VPS37B, PLPP3, VDAC1, MCM3, UAP1,
LTF, ADCY2, CCNB2, MELK, CEACAM5, CEP57, FOSL1, ATP1B1, KLK5, CCN3, UBE2C, PROM1, TUBB2A, NUP62, BIN1, NUSAP1, PAX8, SERPINB5, KLK10, PHF20, TENT4A, CALML5, MYBPC1, CDC25B, USP1,
SPINK1, CD24, CENPU, PFKP, MAL, PCNA, S100A7, NAT1, FBXL12, XBP1, SCRG1, FSCN1, KRT14, NOP56, HMOX1
